Estropipate
Homo sapiens, Enrichr library LINCS L1000 Chem Pert Consensus Sigs

Set type: genes differentially expressed after treatment with a drug or compound
Resource: https://maayanlab.cloud/sigcom-lincs/#/Download

Up-regulated or higher (248):
HLA-DPA1, PLOD2, EIF5B, JAG1, PTDSS1, MRPS2, TBC1D9B, PROM1, SETD6, CPSF6, RGS10, VCAN, LUM, GFRA1, HEY1, AMIGO2, CS, FIBP, TFPI2, FEN1, FZD6, APBA2, PRAME, TBC1D4, TNFRSF11B,
CTPS1, RBM34, HNRNPAB, KCNN2, MACF1, PTGER2, PCNA, NOP16, VCAM1, PRG2, PRKCA, ASRGL1, MRPS16, THBS1, SHROOM2, ATP10A, RRP8, HOXC6, TUBB6, NACC2, PDGFC, GRAMD1C, TBX3, SPARC, DUSP5,
OBSL1, EDRF1, MAF, BCLAF1, FBP1, TSPYL1, TFRC, TSLIG3A, VLDLR, CD83, EXTL2, TNFAIP3, MGLL, STEAP3, ARHGEF3, UBQLN2, PLAT, DUSP2, GSPT1, WT1, NOX4, STUB1, IARS2, MARCKS, RPS6KC1,
ENTR1, CA2, NUCLEOLIN, IL27RA, FKBP10, C7, ZDHHC6, CEBPA, HSPA8, LRP12, GOLGA8A, SULF1, MICAL2, CDH2, VPS28, TSPYL4, ADGRF5, ASXL2, CDC7, LDHB, RBP1, AKAP7, NCALD, NEK7, CMTM6,
CLEC11A, STEAP1, COL11A1, COLEC11, WDR26, NELL2, CADPS2, PTPRM, SFRP1, ZWINT, NPTX2, DLC1, MYH10, QPCT, TSPYL5, MAPKAPK3, FOXC1, SOSTDC1, RCN1, GPX7, CTSZ, NME4, DTL, CCDC86, FBXO28,
TUFM, CTR9, MATN2, COQ8A, TNFRSF21, GRB14, MYH2, GRAMD2B, PRKD1, TENT5C, ARNT2, KLHL3, GNPTAB, PLAAT1, FOSB, PHLDA2, PTCH1, TPM2, PAEP, ACSM3, TMEM255A, CX3CL1, BAD, RPS4Y1, MAP3K5,
KRT15, COL10A1, DDX21, NR2F2, NOTCH2, ASPH, PKD2, BICC1, GTPBP8, AZGP1, ISYNA1, TXNDC9, TMX2, SLC1A1, SMARCA2, RANBP2, LEF1, TRIM44, SERPINE2, MDFIC, DNAJB1, HLA-DPB1, PCNT, SLC24A3, NME3,
EXO1, PEG3, MAMLD1, BGN, LY6E, MSMB, SAC3D1, SRSF6, UQCRFS1, EIF3B, SPHK1, MTDH, EXOSC4, SGK1, ANXA10, ADCY1, ERG, ECHS1, TMPO, ELP1, CYP3A5, PSMD2, DNAJA1, ERLIN1, TNS1,
SORBS2, TRIP12, AEBP1, VPS51, EEF1A2, TFB2M, ZNF512B, NT5E, PMPCA, DPYSL3, ESR1, EHD3, VEGFC, CD40, TMEM223, SEC16A, TRIM14, LMO2, EDEM3, MYBL1, DEPTOR, DENND1B, SUSD4, RNF139, EIF3G,
CCT6A, GPAA1, CDC42EP3, WNT5A, RRM2, TGFB1, SF1, GCN1, GATA2, MPPED2, UNC119B, MAP4K3, XPO7, AHNAK, POLR3B, PPP1R26, ABCC4, SLC26A2, ADGRL2, CDC25A, MFSD1, RRS1, CHFR

Down-regulated or lower (244):
SELENOP, ZNF91, MTUS1, SKP1, IDI1, NPIPB3, HMGB3, SLC6A3, GPX2, AHNAK2, CFB, TSPAN8, PCP4, GAS7, PLVAP, STK39, TRAPPC3, INHBB, F2RL1, G6PD, CHI3L1, ALOX15B, DERA, TUBA1A, CDKN2A,
BCL3, VPS72, BMP2, ATP6V1F, COL4A5, DDIT4, SLC38A1, GLUL, KRT14, ITGB4, NARF, SEL1L3, ALDH3A2, TGFBR2, ANXA4, CLDND1, DDAH2, IGFBP6, CDH17, ATP6V0E2, IFI6, LMO3, S100P, RUBCNL, CD9,
FGGY, TGFBI, CLEC3B, SPARCL1, LGALS4, PCSK6, ACKR3, ITGB1, SLC7A11, ANXA3, COXFA4L2, STC2, DDIT3, PTN, NCSTN, VSIG4, KCNMB4, KCNJ2, AQP9, CTBS, DACH1, ADORA2B, HMGCS1, LMO4, IFITM3,
S100A8, MBP, COPA, PIP, QRSL1, CLU, HSPA6, SPRY2, RCAN2, ARRB2, FAM107A, OLFM4, RRAGD, SYT1, GCA, LSP1, PMP22, CST7, COCH, EDN1, PBXIP1, SERF2, GAB2, VDAC1, SV2C,
AK4, ASS1, CHEK1, TFF3, CLMN, PLEKHB1, FABP5, ACLY, SERPINB2, TPSB2, FBXO2, BASP1, CD163, WSB1, AP3S1, NEBL, LPAR1, IL18, IFIT2, IFI27, SLC12A2, ATF3, PLBD1, MFAP4, CDC25B,
DKK1, MPHOSPH8, SERPINB1, KLF5, SDCBP, NMU, CDH18, CST3, TGIF1, MGAM, OLFML2B, EIF2S3, YWHAH, CLEC2B, CNN3, BDH2, AKR1C2, BAALC, FAR2, FCGRT, TSC22D3, PENK, ENPP2, HMOX1, SLC39A8,
GPRC5A, CDO1, FUT8, GATA3, TSPAN3, EPHB2, BPHL, CRK, IL32, TPD52, ASNS, OLFML2A, FABP7, PAQR6, ADH5, F13A1, INSIG1, ALDH1A1, PDGFRL, ANK2, CFD, CHRDL1, RNASE1, CCN5, MSMO1,
FDFT1, CHAC1, TPSAB1, RHOB, ST6GALNAC2, ARF5, AGR2, NQO2, DMBT1, CNPY3, WLS, TMC5, GPM6B, COL14A1, PTPRZ1, HILPDA, MME, PSMD10, MGST3, CCNB1IP1, CXCL13, MMP10, AKR1B10, ACOT9, ASPA,
RAPGEF5, SERPINB4, TXNIP, E2F2, BIK, FXYD1, CYB5A, AKR1C3, NPC2, HLF, APOD, GSTZ1, SOD2, TMEM50B, ZNF652, NDUFA3, CDC20, JCHAIN, CCNG2, IFITM1, HSD17B7, KLF9, CETN2, RAB9A, PRUNE2,
FPR1, BSG, HOPX, DCLK1, STAB1, KDM5A, FASN, SSR3, PIGR, AKR1C1, SOX9, TUBB2B, ADIRF, GPR37, CLIC4, ACTB, SC5D, GATM, NAMPT
